# Damage-Induced Transient Cell-Cycle Arrest GSE112068 1

Organism: Homo sapiens
Source: Enrichr library RNAseq Automatic GEO Signatures Human
Set type: genes differentially expressed between conditions of a GEO RNA-seq study

Up-regulated or higher (250):
AC013264.1, ADAM19, ADAMTS2, ADAMTS6, ADARB1, AFAP1, AMIGO2, AMMECR1L, AMZ1, ARAP2, ASAP2, ASB1, ATP10A, ATP1B1, ATXN7L3, B3GALT1, BHLHE40, BICD1, BLOC1S2, BLOC1S3, C3orf52, CARMIL2, CBLB, CCDC71L, CCNK,
CDH2, CDH6, CEBPG, CEP170, CHRM2, CHST3, CLDN12, COL5A3, CREB3L2, CXCL12, CYTH2, DDI2, DDX5, DGKI, DIPK2A, DKK1, DNAJC10, DOCK10, DOK5, DOT1L, DPY19L1, DSE, DSP, EFL1, EGFR,
EIF1, ELFN1, ELK3, ELN, ELOVL4, EML5, EP300, EPHA2, ERBIN, FAM169BP, FAM180A, FAM3C2P, FBN1, FERMT3, FGFR1OP2, FHIP2A, FHOD1, FLT1, FOXN2, FOXP1, FRMD4A, FRMD6, FST, FSTL1, FSTL3,
FZD4, FZD8, GALNT10, GARS1, GCSAM, GDNF, GFPT2, GNL2, GNPNAT1, GREM1, GREM2, HAS2, HBEGF, HEY1, HIVEP2, HIVEP3, HMGXB3, HS3ST3A1, HSPA13, HSPB8, ID1, ID3, ID4, IER5L, IFFO2,
IFNE, IFNWP19, IFRD1, IGFBP3, IL1RAP, IL21R, INHBA, INSIG1, INTS6L, IRF2BP2, KCNG1, KCNK2, KDM3A, KDM6A, KDM7A, KITLG, KLF13, LATS1, LGALS8, LMAN1, LMNTD1, LMTK2, LONRF1, LOX, LTBP2,
LUZP2, MAFF, MAFG, MAFK, MAK16, MAPK6, MECOM, MED1, MEF2D, METRNL, MPP3, MTHFD1L, MTHFD2, MYOCD, NAB2, NAF1, NCLN, NDEL1, NEK7, NET1, NGF, NIPAL1, NMD3, NOAZFP, NOX4,
NR3C1, NRBP1, NRIP1, NXNL2, OSBPL6, OTUD7B, P4HA2, PCDH10, PCDH9, PDGFA, PDGFC, PDXK, PELI1, PHLDA3, PLAUR, PLEK2, POP1, PPARD, PPP1R13L, PPP2CB, PPP4R3A, PRPF38B, PSMC1, PSMD2, PSMD3,
PSME4, PTP4A1, RABGGTB, RASA4, RASA4B, RASAL2, RASSF8, RGS3, RGS4, RPSAP52, S1PR5, SACK1G, SACS, SAMD11, SARS1, SATB2, SCUBE3, SEC14L2, SEC24D, SEH1L, SEMA5A, SEMA7A, SERPINE1, SERTAD1, SERTAD2,
SKIL, SLC37A3, SLC7A1, SLC7A5, SLIT2, SMG1P3, SOCS5, SPHK1, SPIRE1, SPOCK1, SPRY2, SPTLC2, SRFBP1, ST3GAL2, SYNE1, SYNJ2, TAF1D, TARS1, TBX3, TENM3, TENT5A, TES, TIPARP, TJP2, TMEM117,
TMEM185B, TMEM200A, TNFRSF12A, TPM1, TXNDC5, UAP1, UBL3, UNC5B, USP16, USP7, UTP25, VASN, VPS54, WWC3, XIAP, XPOT, XYLT1, ZBTB11, ZBTB40, ZCCHC2, ZFP69B, ZMIZ1, ZNF24, ZNF281, ZNF282

Down-regulated or lower (250):
ABCC5, ABCG4, ABHD8, ACACB, ACAT1, ACOT7, ACSF2, ACSS3, ACVRL1, ADAM15, ADAMTSL4, ADGRB2, ADISSP, AFMID, AGPAT2, AK3, AKR1B1, ANKRD35, APOE, APRT, ARHGAP6, ARRB1, ASAH1, ATP2A3, ATP6V0E2,
ATPAF1, AVPI1, BCR, BDH1, BIN1, BLVRA, BMP4, C14orf132, CAMKMT, CAND2, CARD14, CARINH, CBX6, CCDC106, CCDC159, CCDC24, CCDC69, CDKN2A, CERS1, CFAP300, CFAP68, CHEK2, CKB, CLIP3, CORO6,
CTDSPL, CTSA, CTSF, CTXN1, CUEDC2, CYB561, CYB5A, CYGB, CYRIA, DBNDD1, DCAF8, DCAKD, DDT, DECR1, DECR2, DGAT1, DHRS7B, DHTKD1, DHX58, DIS3L, DNAH5, DOCK4, DPP4, DPP7, DTX4,
DYNC2I1, DZIP1, ECHDC2, ECI1, EPHX1, ERMP1, ESPNL, ETFB, ETV5, FAM171A2, FBXO2, FBXO6, FLOT2, FNBP1, FRY, FYCO1, GALM, GAMT, GMPR, GPRASP1, GPRC5A, GRAMD1C, GSTM2, GTF2IP1, GTF2IP4,
HEBP1, HLA-DMA, HOXB8, HSD17B2, HSDL2, INMT, IQSEC1, IQSEC2, ISG15, ISYNA1, JUP, KNDC1, KRTAP1-5, LCNL1, LDAF1, LDLRAP1, LGALS3BP, LPIN3, LRRC20, LSM4, MAN1C1, MAP6, MAPK8IP1, MCRIP2, MDH1B,
METRN, MINDY2, MINDY4, MLH1, MRPS21, MSH5, MT-CO1, MT-CO3, MTUS1, N4BP2L1, NAAA, NCK1, NCKIPSD, NDUFB10, NFS1, NME3, NME4, NPTXR, NR1H3, NT5DC1, NUDT7, NXN, NYNRIN, PALM, PCBD1,
PDE5A, PDK2, PEBP1, PEG10, PIANP, PIN1, PKIG, PLCD3, PLEKHH2, PLPP2, PLTP, PNMA8A, PPFIBP2, PPP1R3G, PRDM14, PRDX2, PRICKLE2, PRKAA2, PRR13, PRR7, PSENEN, PTGDS, RAB11FIP1, RAB13, RAB26,
RAB3D, RASL10B, RBMS2, REEP2, RFX5, RMI2, RNF130, RNF141, RNF157, RNF20, RNF208, RP11-33B1.1, RPS6KL1, SAMD14, SARDH, SCAMP4, SCD5, SELENOH, SEMA4G, SEPTIN1, SERINC2, SERP2, SGIP1, SHC2, SHISA4,
SIAE, SIGMAR1, SKP2, SLC25A12, SLC25A29, SLC29A4, SLC33A2, SLC40A1, SLC48A1, SLC67A1, SLC68A1, SLITRK5, SPATA20, SPIRE2, SPRN, SPTBN1, SQOR, SSH3, ST6GALNAC4, STAT6, STIM1, STK32C, STRADA, SYNGR1, SYNGR2,
TCN2, TENT5B, TESK2, TEX264, TGFBR3L, TK2, TM7SF3, TMEM120A, TMEM205, TMEM25, TMEM255B, TMT1A, TMTC1, TPCN1, TSEN34, TSPAN17, TUBA4A, TXLNB, TYSND1, UBE2L6, UNC119B, UNG, VWA5A, WFS1, YDJC

Study: GSE112068
